Organism: Homo sapiens
Source: Enrichr library LINCS L1000 Chem Pert
Set type: genes differentially expressed after treatment with a drug or compound
Resource: https://clue.io/

Up-regulated or higher (68):
AGER, ALDH8A1, ALG8, AP2B1, APMAP, APOBEC3A, APOE, APOOL, AQP5, ARHGAP19, ASS1, ATXN2L, BMP3, C6orf47, CBLB, CDK10, CIB2, CLOCK, CPNE6, CPSF7, CYP1A2, CYP2E1, DICER1, ECEL1, ECPAS,
EFCAB11, EID1, ERG, F3, FEN1, FERMT2, FGA, GCLC, HNRNPA3, HUNK, IGF2R, IGFALS, INF2, ING1, ITCH, ITGA4, ITGA7, JUN, KAT7, KCNJ3, KHDRBS3, KIR2DS1, KRT12, LOX, NEU2,
NR3C1, NR3C2, NR4A3, NRF1, NSUN6, PCLAF, PHC1, PPFIBP2, PPP2R5D, PRPSAP2, PRY, RADX, RIPOR1, TAF1D, TCF12, TGFB2, UTP14A, ZNF329

Down-regulated or lower (170):
LPGAT1, TMEM97, XBP1, ATP6V1E1, CD8A, CYLD, CD86, CAPZA2, AMDHD2, AMIGO2, LST1, HSPH1, AURKA, CALCA, NNT, AUP1, ARPP19, AMACR, TMCO1, ZNF586, AQP1, SKIC2, CLPTM1, AQP4, ANKRD10,
DNAJA3, HROB, CREB3L1, DSG2, PSMD2, HTATSF1, CCND3, DEGS1, DAXX, ATP2C1, ATRX, SEC61A2, ARHGAP25, CYB561, ANKRD55, RXYLT1, CHIC2, KLF9, CCHCR1, CREBL2, MNAT1, AKR1B10, BSPRY, CALU, GLYR1,
SMIM2, SLC25A14, ARHGAP32, ABCF1, MELK, FDFT1, HIF1AN, AUH, KLHL21, NUDT21, GJC2, DSP, ABCC3, CDKN1C, DKK3, CASP3, INPP1, NOSIP, PTK2B, ELK4, BTG3, STAT5B, DAB1, ABHD2, GAPVD1,
ARHGAP28, ACAA1, ANO2, EYA2, ACTB, NALF2, MAPKAPK2, DNAI2, ARSD, HFE, EML3, SNTB2, FLAD1, CENPC, FOXC2, RECK, CTF1, HNRNPD, AGK, ARPC2, SOX11, KIF14, NPC1, CCDC22, DMAC2L,
DNASE1L1, NUS1P3, FAM162A, FHL1, DEPDC5, STAT3, CLEC16A, COL10A1, GNAS, B3GALT1, RHOV, CASP8, FUCA1, BGN, FLNB, PLSCR3, BHLHE40, JMJD6, PARP1, GNA12, EED, CYRIA, ADAM11, LIPA, HSF1,
APLP2, AGRP, EGFR, HAND2, HLTF, EGFL6, HEBP1, AKAP13, USP14, ADH5, IGHM, MAP2K5, APOM, CD84, GADD45A, ADCY1, PTPRA, IL21R, BNC2, ACRV1, GPATCH2, GJB1, FTCD, RAC2, PHGDH,
ATG9A, GAPDH, ABCA1, FNBP1, CEP135, RNH1, ASXL2, ANXA5, CBR3, CYP27B1, ANO1, RFX5, AP3S2, FKBP4, TMEM267, PRR15L, CD63, COMT, CHI3L1, CPD

Gene set: CPC014 A549 6H-BRD-K19220233-10.0
